Organism: Homo sapiens
Source: Enrichr library LINCS L1000 Chem Pert
Set type: genes differentially expressed after treatment with a drug or compound
Resource: https://clue.io/

Up-regulated or higher (101):
- NRIP3 (nuclear receptor interacting protein 3)
- TCF12 (transcription factor 12)
- ID4 (inhibitor of DNA binding 4)
- NCR1 (natural cytotoxicity triggering receptor 1)
- NPY (neuropeptide Y)
- HUS1 (HUS1 checkpoint clamp component)
- JUN (Jun proto-oncogene, AP-1 transcription factor subunit)
- CCNB2 (cyclin B2)
- MYO10 (myosin X)
- NCR3 (natural cytotoxicity triggering receptor 3)
- NBR1 (NBR1 autophagy cargo receptor)
- POLR2I (RNA polymerase II subunit I)
- CYCS (cytochrome c, somatic)
- NPHP4 (nephrocystin 4)
- NR0B2 (nuclear receptor subfamily 0 group B member 2)
- TCP11L1 (t-complex 11 like 1)
- PATJ (PATJ crumbs cell polarity complex component)
- ICAM2 (intercellular adhesion molecule 2)
- KCNMA1 (potassium calcium-activated channel subfamily M alpha 1)
- CTBP2 (C-terminal binding protein 2)
- INTS9 (integrator complex subunit 9)
- COPZ1 (coat protein complex I subunit zeta 1)
- CGA (glycoprotein hormones, alpha polypeptide)
- PPIA (peptidylprolyl isomerase A)
- HAVCR1 (hepatitis A virus cellular receptor 1)
- PTPN21 (protein tyrosine phosphatase non-receptor type 21)
- ANO10 (anoctamin 10)
- LHCGR (luteinizing hormone/choriogonadotropin receptor)
- PPP2R5B (protein phosphatase 2 regulatory subunit B'beta)
- PRAF2 (PRA1 domain family member 2)
- GABBR2 (gamma-aminobutyric acid type B receptor subunit 2)
- KCNJ16 (potassium inwardly rectifying channel subfamily J member 16)
- PBX1 (PBX homeobox 1)
- PMEPA1 (prostate transmembrane protein, androgen induced 1)
- KAT8 (lysine acetyltransferase 8)
- INHBE (inhibin subunit beta E)
- ATP6V0A1 (ATPase H+ transporting V0 subunit a1)
- GFPT1 (glutamine--fructose-6-phosphate transaminase 1)
- BAG3 (BAG cochaperone 3)
- IL16 (interleukin 16)
- HUNK (hormonally up-regulated Neu-associated kinase)
- NRXN3 (neurexin 3)
- NPRL3 (NPR3 like, GATOR1 complex subunit)
- PRDM13 (PR/SET domain 13)
- PPP1R13L (protein phosphatase 1 regulatory subunit 13 like)
- ZNF329 (zinc finger protein 329)
- ADGRL4 (adhesion G protein-coupled receptor L4)
- BPESC1 (blepharophimosis, epicanthus inversus and ptosis candidate 1)
- MOG (myelin oligodendrocyte glycoprotein)
- NR4A2 (nuclear receptor subfamily 4 group A member 2)
- HYOU1 (hypoxia up-regulated 1)
- KBTBD2 (kelch repeat and BTB domain containing 2)
- CNOT4 (CCR4-NOT transcription complex subunit 4)
- ANXA2P1 (annexin A2 pseudogene 1)
- TAF6 (TATA-box binding protein associated factor 6)
- PTMA (prothymosin alpha)
- ZFAND5 (zinc finger AN1-type containing 5)
- PPFIBP1 (PPFIB scaffold protein 1)
- PRNP (prion protein (Kanno blood group))
- PSG1 (pregnancy specific beta-1-glycoprotein 1)
- POU3F2 (POU class 3 homeobox 2)
- MS4A12 (membrane spanning 4-domains A12)
- LSM14A (LSM14A mRNA processing body assembly factor)
- HSPG2 (heparan sulfate proteoglycan 2)
- KRIT1 (KRIT1 ankyrin repeat containing)
- BMAL1 (basic helix-loop-helix ARNT like 1)
- XK (X-linked Kx blood group antigen, Kell and VPS13A binding protein)
- LAIR2 (leukocyte associated immunoglobulin like receptor 2)
- SDHD (succinate dehydrogenase complex subunit D)
- GJB3 (gap junction protein beta 3)
- PLEKHH3 (pleckstrin homology, MyTH4 and FERM domain containing H3)
- DTNA (dystrobrevin alpha)
- SERPINA6 (serpin family A member 6)
- ALDH1A2 (aldehyde dehydrogenase 1 family member A2)
- IL22RA1 (interleukin 22 receptor subunit alpha 1)
- NPHS1 (NPHS1 adhesion molecule, nephrin)
- PRDM5 (PR/SET domain 5)
- LPCAT4 (lysophosphatidylcholine acyltransferase 4)
- PCMT1 (protein-L-isoaspartate (D-aspartate) O-methyltransferase)
- ALOX5AP (arachidonate 5-lipoxygenase activating protein)
- NPHS2 (NPHS2 stomatin family member, podocin)
- TM4SF1 (transmembrane 4 L six family member 1)
- NR0B1 (nuclear receptor subfamily 0 group B member 1)
- LIN7A (lin-7 cell polarity scaffold A)
- PREPL (prolyl endopeptidase like)
- COCH (cochlin)
- SOS2 (SOS Ras/Rho guanine nucleotide exchange factor 2)
- MARS1 (methionyl-tRNA synthetase 1)
- SHTN1 (shootin 1)
- KCNQ2 (potassium voltage-gated channel subfamily Q member 2)
- PDE4DIP (phosphodiesterase 4D interacting protein)
- ZNF33B (zinc finger protein 33B)
- LOC145678
- GPM6A (glycoprotein M6A)
- PRAMEF11 (PRAME family member 11)
- NTRK2 (neurotrophic receptor tyrosine kinase 2)
- QKI (QKI, KH domain containing RNA binding)
- DPF2 (double PHD fingers 2)
- SYNRG (synergin gamma)
- PPFIBP2 (PPFIB scaffold protein 2)
- TGM1 (transglutaminase 1)

Down-regulated or lower (61):
ADGRB3 ADSL AFM AIMP2 ALDH6A1 AMZ2 AP1M2 AP4E1 APBB2 APOC4 APOD AQP1 ARRB2 ASGR2 ASH1L ATXN7L1 BLK BRCA2 CAMKK2 CAPRIN2 CCDC25 CCL18 CD84 CHD3 CHMP5
CIB2 CLEC4M COL8A1 CRNN CTTN CYP1A1 CYP2A7 CYP4B1 DDR1 DHRS2 DHX29 DNAJC22 DNAJC9 DSCR4 DYRK1A EEF1D ELK4 GATA3 GPATCH8 GTF2A2 H4C4 HCG4 HEG1 IKBKE KDELR2
PGRMC1 PRY PSMC6 PTGS1 PVRIG RAB27A SBSPON SIRT5 TOP2A USP14 WDR26

Gene set: CPC013 HA1E 6H-BRD-K31754360-10.0
